Set: Chicago Sky Blue 6B-6626
Species: Homo sapiens
Database: Enrichr library Old CMAP
Set type: genes differentially expressed after treatment with a drug or compound
Resource: http://www.broadinstitute.org/cmap/

Up-regulated or higher (100):
ABI2, ACKR5, ADORA3, ADPRH, AFF4, AHSP, AKR1C2, ANKRD55, ARID1A, ASAP3, ATP6V1C1, BET1L, BLTP3B, BTG2, C8A, C8orf44, C9ORF38, CA5B, CASP1, CCDC186, CD3D, CD58, CDC42, CEACAM3, CILP,
CLIC3, CLPS, CLTCL1, CPA2, CPM, CREBZF, CRKL, CRTC1, DBH, DCAF11, DDX11, DGKE, DHODH, DHX34, DPF3, DTNA, EDRF1, FGF1, FKBP10, GAS7, GDPD3, GLE1, GPD2, GZMK, HEXA,
HSF1, HSF2BP, HSPA12A, HSPA6, HSPG2, IGHG1, IL6ST, KCTD17, KITLG, LINC03124, LOC100293440, LOC202181, LY6G6C, MBNL3, MC2R, MED16, NFKBIB, NPIPB15, OR1D2, PCDH9, PDGFA, PECAM1, PER2, PFKFB2, PHLDB1,
PIP5K1A, PLEK, PRSS53, PSG3, PTPN21, RAB35, RARG, RGS19, RUNDC3A, SLC11A1, SLC9A7, SOS2, TADA3, TBX1, TEX15, TMEFF1, TMT1A, TNFAIP3, TNKS2, TRMO, WNT3, ZC3H7B, ZNF391, ZNF609, ZNF76

Down-regulated or lower (100):
- ABCA7 (ATP binding cassette subfamily A member 7)
- ANXA2P3 (annexin A2 pseudogene 3)
- ARHGAP10 (Rho GTPase activating protein 10)
- ARHGDIB (Rho GDP dissociation inhibitor beta)
- ASH1L (ASH1 like histone lysine methyltransferase)
- BFSP1 (beaded filament structural protein 1)
- BTBD8 (BTB domain containing 8)
- C9orf40 (chromosome 9 open reading frame 40)
- CCDC9 (coiled-coil domain containing 9)
- CD79B (CD79b molecule)
- CDADC1 (cytidine and dCMP deaminase domain containing 1)
- CDK3 (cyclin dependent kinase 3)
- CIRSR (corepressor of RBPJ and splicing regulator)
- CPLANE1 (ciliogenesis and planar polarity effector complex subunit 1)
- DCAF4 (DDB1 and CUL4 associated factor 4)
- DDN (dendrin)
- DEF6 (DEF6 guanine nucleotide exchange factor)
- DLK2 (delta like non-canonical Notch ligand 2)
- FAM186A (family with sequence similarity 186 member A)
- FLJ21369
- FMO4 (flavin containing dimethylaniline monoxygenase 4)
- GAREM1 (GRB2 associated regulator of MAPK1 subtype 1)
- GEMIN8 (gem nuclear organelle associated protein 8)
- GNAZ (G protein subunit alpha z)
- H2AC15 (H2A clustered histone 15)
- H2AC18 (H2A clustered histone 18)
- H2AJ (H2A.J histone)
- HAMP (hepcidin antimicrobial peptide)
- HLX (H2.0 like homeobox)
- HOXA2 (homeobox A2)
- HOXA4 (homeobox A4)
- HROB (homologous recombination factor with OB-fold)
- IDI2-AS1 (IDI2 antisense RNA 1)
- IL12B (interleukin 12B)
- IL2 (interleukin 2)
- IRF2BP1 (interferon regulatory factor 2 binding protein 1)
- KBTBD11 (kelch repeat and BTB domain containing 11)
- KCNG1 (potassium voltage-gated channel modifier subfamily G member 1)
- LINS1 (lines homolog 1)
- LMTK1 (lemur tail kinase 1)
- LOC100127972
- LOC100288387
- LOC100288496
- LOC100288941
- LOC100289420
- LOC51152
- LPAR4 (lysophosphatidic acid receptor 4)
- LRFN3 (leucine rich repeat and fibronectin type III domain containing 3)
- LRP5L (LDL receptor related protein 5 like (pseudogene))
- LYRM9 (LYR motif containing 9)
- MACF1 (microtubule actin crosslinking factor 1)
- MAP3K12 (mitogen-activated protein kinase kinase kinase 12)
- MAST3 (microtubule associated serine/threonine kinase 3)
- MXD3 (MAX dimerization protein 3)
- MXRA8 (matrix remodeling associated 8)
- MYO1F (myosin IF)
- MYOZ3 (myozenin 3)
- OLFML2A (olfactomedin like 2A)
- OLFML2B (olfactomedin like 2B)
- ONECUT2 (one cut homeobox 2)
- OSR2 (odd-skipped related transciption factor 2)
- OVGP1 (oviductal glycoprotein 1)
- PAX9 (paired box 9)
- POLR1G (RNA polymerase I subunit G)
- POR (cytochrome p450 oxidoreductase)
- PRICKLE3 (prickle planar cell polarity protein 3)
- PTPRE (protein tyrosine phosphatase receptor type E)
- PTPRH (protein tyrosine phosphatase receptor type H)
- REM1 (RRAD and GEM like GTPase 1)
- RPGRIP1L (RPGRIP1 like)
- RUNX1-IT1 (RUNX1 intronic transcript 1)
- SCAMP4 (secretory carrier membrane protein 4)
- SCIN (scinderin)
- SETBP1 (SET binding protein 1)
- SH2D4A (SH2 domain containing 4A)
- SIRAL2 (SIR2 antiphage like 2)
- SLC9A2 (solute carrier family 9 member A2)
- SYCP2 (synaptonemal complex protein 2)
- SYNPO (synaptopodin)
- TAOK1 (TAO kinase 1)
- TCTN2 (tectonic family member 2)
- TFAP4 (transcription factor AP-4)
- TINAGL1 (tubulointerstitial nephritis antigen like 1)
- TMSB15A (thymosin beta 15A)
- TNFRSF13B (TNF receptor superfamily member 13B)
- TPCN1 (two pore segment channel 1)
- TRMT9B (tRNA methyltransferase 9B (putative))
- TRPV6 (transient receptor potential cation channel subfamily V member 6)
- TTLL7 (tubulin tyrosine ligase like 7)
- TUBB4A (tubulin beta 4A class IVa)
- USB1 (U6 snRNA biogenesis phosphodiesterase 1)
- VASH1 (vasohibin 1)
- VNN1 (vanin 1)
- WDR62 (WD repeat domain 62)
- WFDC2 (WAP four-disulfide core domain 2)
- ZBTB22 (zinc finger and BTB domain containing 22)
- ZCWPW1 (zinc finger CW-type and PWWP domain containing 1)
- ZNF214 (zinc finger protein 214)
- ZNF268 (zinc finger protein 268)
- ZNF549 (zinc finger protein 549)
